Organism: Homo sapiens
Source: Harmonizome dataset Tahoe Therapeutics Tahoe 100M Perturbation Atlas
Set type: drug perturbation
Association: gene-drug perturbation associations by differential expression of gene following drug perturbation
Measurement: gene expression by RNA-seq

Increased expression (100):
AREG, SLC2A3, HSP90AB1, VMP1, PCBP2, EIF4A2, ANXA1, CCNL1, ASPH, NPM1, HNRNPA1, FXR1, ACTG1, BIRC6, TMEM41B, TPM3, PABPC1, PUM2, HSPA9, IPO7, RRM2, ITGB1, EEF2, DCBLD2, XPO1,
TENM3, LDHA, USP34, GSK3B, EIF4B, JMJD1C, P4HA1, KDM3A, KIF5B, ENO1, EIF4G1, YAP1, CLDND1, NCAPD2, RTN4, MEMO1, ERRFI1, CPOX, EIF3A, HERC4, PHLDA1, NEK7, MGAT4C, USP9X, GASK1B,
YTHDC1, CEP192, RICTOR, EGLN1, MMP12, MLLT10, ARRDC3, BRWD1, CLTC, MYL6, GPBP1, ANKRD17, PLK2, IGF2BP3, NHSL1, NDUFV2, SMYD3, ADAM9, PICALM, DYNC1H1, POLR2A, RAB6A, TOP2A, CAMKMT, UHMK1,
EXOC6B, PSME4, HIVEP2, PHC3, SETD5, EEF1A1, MARCHF6, ECT2, CTNNA1, WDR43, PPP3R1, SPATS2, CCNY, UAP1, KPNA4, TM9SF3, POTEF, ARB2A, PPP6R3, FNIP1, PPP2R2A, POLR2B, RERE, G3BP2, CCN2

Decreased expression (100):
VIM TMSB10 NLGN1 HSP90AA1 GAPDH SEMA3A PTMA FTL HMGA2 SCD RPLP1 RPL35A CNRIP1 CCND1 RPS8 HSPB1 RPS24 HSPA5 RPS19 RPL23 TPT1 RPS23 RPL34 GCG ZNF804A
CELF2 S100A10 RPL19 ALDH1A1 BIRC3 CUBN RPL28 RPS3 DLC1 RPL26 RPL32 H1-0 HMGB1 RPL38 RPL12 RPL37A RPLP2 LRRTM4 RPS5 RIMS2 RPL9 RPL36 RPS25 HMGA1 RPS13
CALM2 TUBB PDIA3 RPS21 ATP5F1E RPL35 GNAS RPS14 VTI1A AKAP12 RPS16 CAVIN1 TUBA1B LRRC23 PDE4D ROBO2 DIAPH2 CALR TEAD1 FUS GNB1 RPL31 SLC7A11 RPS15 RPS29
RPS26 RPS27 RPS6 RPL8 PRH1 DEK YWHAB TGM2 RPL11 LOC102724023 CSMD3 SOD1 RPLP0 EIF2AK1 DNAJA1 RBMS3 ATG7 TUBB4B LDHB RPL27 UBB RAI14 UBA52 NME2 CMSS1

Set: Fedratinib (hydrochloride hydrate)_A-427
Fedratinib (hydrochloride hydrate) perturbation in A-427 cell line (Tahoe Therapeutics)
